Gene set: CEACAM1
Species: Homo sapiens
Database: Harmonizome dataset LINCS L1000 CMAP CRISPR Knockout Consensus Signatures
Description: carcinoembryonic antigen-related cell adhesion molecule 1 (biliary glycoprotein). This gene encodes a member of the carcinoembryonic antigen (CEA) gene family, which belongs to the immunoglobulin superfamily. Two subgroups of the CEA family, the CEA cell adhesion molecules and the pregnancy-specific glycoproteins, are located within a 1.2 Mb cluster on the long arm of chromosome 19. Eleven pseudogenes of the CEA cell adhesion molecule subgroup are also found in the cluster. The encoded protein was originally described in bile ducts of liver as biliary glycoprotein. Subsequently, it was found to be a cell-cell adhesion molecule detected on leukocytes, epithelia, and endothelia. The encoded protein mediates cell adhesion via homophilic as well as heterophilic binding to other proteins of the subgroup. Multiple cellular activities have been attributed to the encoded protein, including roles in the differentiation and arrangement of tissue three-dimensional structure, angiogenesis, apoptosis, tumor suppression, metastasis, and the modulation of innate and adaptive immune responses. Multiple transcript variants encoding different isoforms have been reported, but the full-length nature of all variants has not been defined. [provided by RefSeq, May 2010] (NCBI Entrez Gene Database, 634)
Link: https://ncbi.nlm.nih.gov/gene/634
Set type: gene perturbation
Association: gene-gene associations by differential expression of gene A following perturbation of gene B
Measurement: gene expression by L1000 assay

Increased expression (250):
OLFM4, PCP4, TIMM22, TGFBI, SRC, CST3, RPA3, IFI44L, TMEM158, GNG11, LEPR, LGALS1, AKR7A2, RPS4Y1, GLS, ID1, FKBP1B, RNPS1, SRGN, MT1E, THBS1, TXNDC9, CYP1B1, PTGER4, SRPX,
PID1, BMI1, NETO2, AKR1B1, MAD2L1, EFEMP1, MYBL1, TNC, DCXR, TSPAN4, AKR1C3, AGTR1, CEP15, SEC23A, NSL1, GOLGA8A, HTRA1, CDH2, ITGAE, PLOD2, MXRA7, NPY1R, TFPI, COQ2, PAQR3,
CCNB2, ADAM9, PDGFRA, PRKAR2B, GGH, AP1S2, KLRB1, GPM6B, DNASE1L3, DUT, TMX1, CDC42EP3, APOBEC3G, DMD, NPY, SPOCK1, NPM3, PHYH, ADH1B, LGR5, FGFR3, G3BP2, ELOVL6, ANXA10, IL7R,
ARL6IP1, CXCL12, TARDBP, COL4A3, LGALS13, S100A6, PPBP, JCHAIN, LGR4, PPM1B, G3BP1, IFI44, BEX1, ERLIN2, DCK, SCAF4, TMEM106B, TMED7, FAM171A1, KCNE4, SLC25A15, UBA2, CBR3, LANCL1, ANXA5,
TGFB1I1, NUSAP1, TYRP1, POLR2L, HNMT, CHRDL1, TOX3, AOX1, PFN1, PON2, FCN1, PFN2, CCL5, AXL, TAC1, PENK, QKI, DPYSL2, AKAP7, NIPSNAP2, BIRC5, TSPAN13, SMC5, REG3A, TOB1,
AMD1, ZEB2, CD302, SCAND1, MT1F, VCAM1, CTNNAL1, CNN3, FBXO5, IFI6, INSIG1, PRKD3, THYN1, MOK, NRGN, PPP3CB, ANKRD10, LSM6, ANXA6, KCNAB1, TSPYL5, LAMC1, EFHD2, BIN1, RCAN1,
NTS, F2R, AIMP1, CD320, GSTM3, ICAM2, AGR2, WWTR1, SOAT1, SHCBP1, PLAT, SACS, OIP5, CSGALNACT1, KDELR2, GYG1, TMEM38B, EREG, PDIA3, ZBTB38, SORBS1, CBX3, COMMD8, PTP4A2, SNCA,
AKR7A3, NDUFA5, CPVL, ELAPOR1, AURKA, MARCKSL1, EIF4E, SUB1, DLGAP5, ACOT9, CAPZA2, C1orf115, SLC37A4, ZFP36L1, BCHE, FHL1, ZIC1, ZCCHC24, ACP6, SLC5A6, SDHAF3, CDKN1B, CCNF, EMP3, XYLT1,
CNNM3, PDGFC, DKK3, UBE2D1, CEP70, CRIP2, P4HA1, ADGRL4, ANPEP, RGS2, EOGT, DNAJB14, HMMR, EPAS1, PHLDA1, LBR, DBF4, PAK1IP1, SOCS5, OLFM1, ADH1C, PKIA, SNX6, TSPYL4, CBR4,
TRIB2, CDO1, CCL19, ARPP19, SUCLG2, CIRBP, IRX5, BTBD1, VDAC3, GALNT1, RNASEH2B, ATRAID, FBXO11, ATP1A2, SPAG16, RLIG1, SPART, GCA, PNMA1, GSAP, PIK3R1, FXYD1, PPM1H, DEFA5, DDX18

Decreased expression (249):
KLK10 DSP RGCC KLK11 MAP7 KRT6A SPRR2B CD55 KRT14 HMOX1 GAB2 SERPINB5 PERP KRT17 EFNA1 SPRR3 LAMB3 CARMIL1 CA2 SPRR1A RETREG1 RHCG ADM SLPI HSPA1A
TMEM176B CA12 ATP6V1D SPRR1B KRT18 DSG3 KRT6B NDRG1 KRT15 KLF6 KLK6 AMDHD2 KRT16 TRIM29 CALML3 INHBA RELB XIC KRT23 YBX3 TACSTD2 SCNN1A SLC31A2 MUC5B ABLIM1
SERPINB1 SFTPB BHLHE41 S100A7 DOCK9 CNOT4 HSPA2 INSR S100A14 TFAP2C EZR CLDN7 CST1 ZFP36 JUP CRABP2 ACAT2 LY6D VSNL1 DEFB1 KLK13 CD14 ATF3 RAB25 ANO1
RTCA FOLR1 VAMP8 MSLN PIM1 HSPB8 PPL ZBED2 MYRF SLC2A1 SCGB2A1 CTSZ SERPINB4 SOX4 SLC2A5 MYO1D RBM47 RAPGEF5 KIAA0040 INHBB SFN SCEL GBP2 BTG2 SERPING1
COXFA4L2 KRT1 SELENOP CRCT1 SERPINB3 KRT19 TCP1 FRS2 SNTB1 ITGA6 IRF6 TMPRSS11E ABHD17B COL15A1 TMPRSS11D JPT2 KLK8 UGT8 PXDN SNX13 RFTN1 WDR7 PKP1 RHOH NVL
GLUL KLK7 CD163 S100A8 RREB1 ALPP MYC COBL ASS1 PHIP PI3 TCTA RRAD CXCL8 DNAJB2 MALL RAB11FIP1 TMEM176A LAMC2 KLF5 SLC39A8 SLC38A1 CLTB PDZK1IP1 DRAM1
TGFA SPINK5 SCGB1D2 MTUS1 MRPL18 TNFAIP3 NAPG ZNF395 GAS6 GADD45A LAMA3 PITX1 KHDRBS3 TRIB3 NFKBIA LOXL1 IGF2R C3 ATP6V1C1 EIF6 CRNN TPPP3 L1CAM MYO6 RRAGC
DSG1 LAD1 MID1IP1 KLF4 HOXB6 PODXL ENPP2 CNPY3 CDA GRAMD2B KRT13 AGPS TWF2 AHNAK CDK7 IL1RN DSC2 H2BC5 HSPA4L ABHD4 OGA ABCG2 MAOB YIPF6 WNK1
ELL2 DEPP1 IMPA2 BCL3 CFD ERBB3 P4HA2 ARHGEF3 TSC22D1 CHAC1 SPINT1 GAL CHST11 HSP90AA1 PLXND1 PLIN3 TGM1 H1-2 MUC4 EMP1 KLK5 LYPD3 TMBIM1 IFI27 EDN3
HSPA6 WASF2 ICAM1 NCOR2 PLOD3 PMAIP1 STXBP2 PELI1 LIMK2 SLC1A3 PPP1R15A ETHE1 A2M YWHAH NELL2 TXN KRT5 ANGPTL4 KLK12 SLC2A3 SPSB1 MVP SHTN1 MYOF
